Organism: Homo sapiens
Source: Harmonizome dataset Carcinogenome Chemical Perturbation Carcinogenicity Signatures
Set type: small molecule perturbation
Association: gene-small molecule perturbation associations by differential expression of gene following small molecule perturbation
Measurement: gene expression by L1000 assay

Increased expression (26):
CDPF1, MYLK, RPP38, MLLT11, INPP4B, CCL2, GSTZ1, EVL, TIAM1, SATB1, EZH2, CD40, HMOX1, BAMBI, TPD52L2, SGCB, DNAJB2, BMP4, CYB561, SLC52A2, FASTKD5, COPS7A, TIMP1, SPATA20, COQ8A,
SNRPD3

Decreased expression (37):
KDM3A, CNDP2, LDHD, C2CD5, CCNB2, PCNA, LAP3, UGDH, HMG20B, PKIG, SUPV3L1, GNAS, GRWD1, ITGB1BP1, ARID5B, TBC1D31, IFT81, ZW10, OXA1L, EDEM1, THSD1, MED4, VAMP4, NBAS, LSM7,
EIF5, ARPIN-AP3S2, RASL12, DDX42, IL3RA, LANCL1, BTNL3, COMMD10, PPP2R5A, STK38L, IKZF4, SLC12A3

Set: CRCGN011_HEPG2_24H:O18
tributyl phosphate 1.24 um perturbation at 24 h in HEPG2 (Carcinogenome)
